# BRD-K79090631_CGP-60474_MDAMB231_24_h_0.04_um

Organism: Homo sapiens
Source: Harmonizome dataset LINCS L1000 CMAP Signatures of Differentially Expressed Genes for Small Molecules
Set type: small molecule perturbation
Association: gene-small molecule associations by differential expression of gene following small molecule perturbation
Measurement: gene expression by L1000 assay

Increased expression (135):
1060P11.3, A2M, ACKR1, ACKR3, ACOT7, ACTA2, ADAMTS1, ADH1B, ADIRF, AHCY, ALDH5A1, ALDOC, ANKRD10, AQP1, ATF3, BHMT2, C1R, CAV1, CCL20, CD1B, CD48, CD93, CDH1, CDKN1B, CES1,
CETN2, CH25H, CKB, CLU, COL11A1, COL5A2, COL6A1, COL6A3, CPE, CYB5A, CYP4B1, DPT, EEF1A2, EGR1, EGR2, ENPP2, EPHX1, ERBB4, ESD, ESR1, FAM107A, FBLN1, FGFR3, FRZB, FXYD1,
GGH, GPNMB, GPX3, GUCY1B1, GUK1, HEY1, HLA-DQA1, HMOX1, HSPA6, HTRA1, ID3, IDS, IFITM1, IFITM2, IGF1, IGFBP2, IGFBP3, IL13RA2, ITM2A, ITM2C, KDM4B, LAMP1, LAMP2, LGMN, LRRC17,
MAF, MAN1C1, ME1, MFAP4, MMP1, MSX1, MXI1, MXRA5, MXRA7, MYC, NOTCH3, OSBPL1A, PCBP2, PCOLCE2, PITPNC1, PLTP, PLVAP, PMAIP1, POLR2L, PRKAR2B, PROS1, PTGS1, RADX, RAI2, RARRES2,
RBP1, RBP4, RCBTB2, RGCC, RNASE1, RRAD, SCGB1A1, SERPINF1, SERPING1, SFRP4, SLC39A4, SLC39A6, SLC7A8, SMYD3, SNX10, SORD, SPARCL1, SPON1, SSR4, STC1, STC2, TENT5A, TFPI2, TGFBI, THY1,
TICAM1, TMT1A, TPSAB1, TPSB2, TSPAN7, TYROBP, UCHL1, UQCR11, VWF, XIST

Decreased expression (76):
- WSB1 (WD repeat and SOCS box containing 1)
- PIP4K2B (phosphatidylinositol-5-phosphate 4-kinase type 2 beta)
- HNRNPH1 (heterogeneous nuclear ribonucleoprotein H1)
- TNFSF4 (TNF superfamily member 4)
- CASP7 (caspase 7)
- LBR (lamin B receptor)
- LASP1 (LIM and SH3 protein 1)
- PPP3CA (protein phosphatase 3 catalytic subunit alpha)
- PCNA (proliferating cell nuclear antigen)
- PLK1 (polo like kinase 1)
- MKI67 (marker of proliferation Ki-67)
- H1-0 (H1.0 linker histone)
- CEP55 (centrosomal protein 55)
- HOXC6 (homeobox C6)
- H2AX (H2A.X variant histone)
- MAPKAPK2 (MAPK activated protein kinase 2)
- TNS3 (tensin 3)
- CDC20 (cell division cycle 20)
- PSMG1 (proteasome assembly chaperone 1)
- ASXL2 (ASXL transcriptional regulator 2)
- ATP1B1 (ATPase Na+/K+ transporting subunit beta 1)
- KIF20A (kinesin family member 20A)
- CALML5 (calmodulin like 5)
- RARRES1 (retinoic acid receptor responder 1)
- TMX4 (thioredoxin related transmembrane protein 4)
- RBBP4 (RB binding protein 4, chromatin remodeling factor)
- MARCKS (myristoylated alanine rich protein kinase C substrate)
- ITGA6 (integrin subunit alpha 6)
- MCM3 (minichromosome maintenance complex component 3)
- CDC6 (cell division cycle 6)
- JADE2 (jade family PHD finger 2)
- KRT14 (keratin 14)
- PRC1 (protein regulator of cytokinesis 1)
- SYNRG (synergin gamma)
- POSTN (periostin)
- DKK1 (dickkopf Wnt signaling pathway inhibitor 1)
- HOXB7 (homeobox B7)
- BMI1 (BMI1 proto-oncogene, polycomb ring finger)
- TMPO (thymopoietin)
- SNRNP40 (small nuclear ribonucleoprotein U5 subunit 40)
- BUB3 (BUB3 mitotic checkpoint protein)
- TMED2 (transmembrane p24 trafficking protein 2)
- YWHAE (tyrosine 3-monooxygenase/tryptophan 5-monooxygenase activation protein epsilon)
- DNAJA1 (DnaJ heat shock protein family (Hsp40) member A1)
- RNPS1 (RNA binding protein with serine rich domain 1)
- HSPA8 (heat shock protein family A (Hsp70) member 8)
- S100A7 (S100 calcium binding protein A7)
- XPO1 (exportin 1)
- VCAN (versican)
- UBE2S (ubiquitin conjugating enzyme E2 S)
- NF1 (neurofibromin 1)
- CEACAM5 (CEA cell adhesion molecule 5)
- CCNA2 (cyclin A2)
- MELK (maternal embryonic leucine zipper kinase)
- CANT1 (calcium activated nucleotidase 1)
- CDC25B (cell division cycle 25B)
- CTBP2 (C-terminal binding protein 2)
- ZDHHC6 (zDHHC palmitoyltransferase 6)
- XPO7 (exportin 7)
- ADRB2 (adrenoceptor beta 2)
- CCNB2 (cyclin B2)
- USP1 (ubiquitin specific peptidase 1)
- LMNB1 (lamin B1)
- SLC16A3 (solute carrier family 16 member 3)
- SLC25A37 (solute carrier family 25 member 37)
- RRM2 (ribonucleotide reductase regulatory subunit M2)
- MYO10 (myosin X)
- RAB14 (RAB14, member RAS oncogene family)
- SLC1A1 (solute carrier family 1 member 1)
- PDE4B (phosphodiesterase 4B)
- FEN1 (flap structure-specific endonuclease 1)
- PTPRE (protein tyrosine phosphatase receptor type E)
- TXLNA (taxilin alpha)
- TMX1 (thioredoxin related transmembrane protein 1)
- RASA1 (RAS p21 protein activator 1)
- BLMH (bleomycin hydrolase)
